Organism: Homo sapiens
Source: Harmonizome dataset Carcinogenome Chemical Perturbation Carcinogenicity Signatures
Set type: small molecule perturbation
Association: gene-small molecule perturbation associations by differential expression of gene following small molecule perturbation
Measurement: gene expression by L1000 assay

Increased expression (1000):
HERC6 MAMLD1 TAC4 HLA-DMA CBR3 STAP2 P4HTM E2F2 GNAI1 MLLT11 DYRK3 SH3D19 MOK SSBP2 EGF CYCS HLA-DRA EPHA3 LCN2 CDCA4 TBPL1 HEBP1 LPAR2 DNASE2B IKZF1
GNA15 MMAB ZSCAN2 LOC122526780 PSMB8 FTCD CCDC85B EHD3 RHD GMPR FEN1 HAS2 RLN2 HMGN1 DPPA4 PIH1D1 DDX42 ZNF672 MTNR1B OAS2 RHCE NR4A2 SLC25A16 IFT56 UPK3A
NANOG KIF20A PLEKHA5 BHMT SPTA1 RLN1 PTN CEBPD PLSCR3 SERPINA6 TIPARP FGF23 USP9Y SARAF SAXO6 RPA3 COL14A1 RFPL3 GYPE RNASE12 TRPC1 IFI6 LRTM1 TRPV5 AGO1
GPR15 SPOCK2 CKMT2 SAMD9 ONECUT1 KEL WNT5B FAM111A LUC7L MYL4 ITIH1 SLC6A7 RLBP1 LYRM1 NANS IFIT1 LOC124900275 PPP1R9A CASR CYFIP2 MX1 RCVRN FBXO40 NMUR1 JADE2
S1PR2 TXNDC15 MAPK4 FN3K TNFSF15 COL4A4 PLG MYBL2 ID4 ZC4H2 RFPL2 OR5I1 CARTPT PDE6D TAF9B BAX MROH7 HGFAC CROT OR7C2 CKM TRMT11 CNPY3-GNMT NOSIP NDUFA8
PLA2G2E HMGB2 SERINC5 FBXL7 DNMT3L CA6 TAS2R8 IL22 WRN HTR1A RPL39L CHRNA6 OCA2 EPB42 CRYBA4 PCDHGC3 BBS9 FXN SMR3A PSPN MAGED1 HEYL CDX4 GATA1 CSDC2
PARP8 SOX5 CFAP69 PCDHGA3 DDX60 PRKCE FST PLEKHA2 UTRN AGA JPH2 KNG1 GPR75 KRT13 TRPV4 AMT OGN PRDM11 GYPB GABRG3 IFI44 THBS4 DGKI PCDHB12 CEP112
GRIA1 INPP4B CCP110 ST8SIA1 HNRNPM LRAT VENTX EDN1 TUBA8 CCND1 AFM MPIG6B CGRRF1 ZNRF4 KERA CD24 BAG4 NME5 FAM114A1 TLR3 PLEKHB1 GGTLC1 TSPO2 BRDT ZNF208
OR12D2 FOXN1 KLKB1 ADCYAP1 PORCN PHF14 CCT6B FECH LPA MMP13 TGFBR2 IGF1R WWOX TLR5 LMX1B CCR8 ZFY NMRK2 ABCG5 RGS9BP SLC28A3 ATP1B4 VPREB1 HSF2BP GNG13
ACTR8 MYH13 CMAS EPCAM IL17RB ICOS FAM168A FER ANGPT4 KAT2B CCN4 FOXD3 ZCWPW1 HSD17B3 APOM PRELP HLA-DPA1 CAPN11 FSCN2 NMBR INKA2 KCNJ9 TRPV6 CD9 IL13
BCHE CST5 ARHGEF40 LOC124900193 IL1RN PRND FBP1 THNSL1 SORCS3 PACSIN2 NECTIN1 MTM1 ALX4 SHFL UCP1 TK1 SERPINB9 GSTA1 SSTR4 IL5 VWA7 FKBP11 FGF6 LBX1 GRWD1
CRTAP ADAMTS2 CASP9 IFNW1 NAP1L3 GNAT3 KSR1 HOXA10 RHAG SERPINC1 SSTR1 CHRNA4 PRUNE2 DOT1L FKBP1B DGKA GZMK HEMK1 ITGA6 MSMB HDAC3 CELSR3 SERPINA5 LPXN ZBTB6
SLC22A8 NUP107 ACHE SLC17A2 CYP17A1 NR4A3 ZNF185 AMBP CRLF2 DPYS IFT54 FN3KRP ADPRH SPIN2A EPHA5 ABHD14A KIF17 ZNRF2 CLEC2D BTNL2 ZNF260 LRRN3 INSIG1 ARHGAP6 FAM149B1
KCNH1 PAFAH1B2 COQ3 OAZ3 DSG3 ARL6IP1 SSX5 HBQ1 CAB39L DOK5 PDE4B SNPH IL7R CRYBB1 LDHB GJA3 SMR3B LRIT1 TXNIP SLC14A1 SPATA6L OCEL1 PCDHB1 PAH SUGP2
OMP PRDM5 GPR143 AMHR2 DNAJC9 BMP3 NUP42 CA3 GEMIN7 WDR70 NPHP1 L1TD1 PIK3IP1 DUSP9 LHCGR GRIK4 TBL1Y NT5DC2 ARHGEF18 IGF2 DRD2 UROD NAT8 ZNF280B TAOK3
OAT OMD ACSL6 ANKS1B ZNF492 GGCT HLA-DRB1 FBXO24 KLK2 RPGRIP1L PON1 UGT2B4 KCNK13 UBE2C CHRNB4 PLAC1 ARFGAP3 RRAS DOC2B CHRND CRYGA BTN2A2 MAST4 TMPRSS6 SHH
CBX3 THY1 TESMIN ANK2 OXCT1 NUDT1 SCAND1 GDF5 LRRC3 PXDNL PRKN SP140L UBASH3A NIPSNAP2 KLF2 IFNA6 ICAM4 ZIC3 VSNL1 DNAJC28 BBS4 OR2J2 HOXA3 NTSR2 MSLN
EMX1 BABAM1 KCNN2 FGF13 DHRS1 TNFRSF8 APOBEC3F CAPRIN2 ACADSB GRK1 UPF3A NPL SOX14 ASIC2 DNTT SEMA6D ZSCAN16 S100A6 MICALL2 MYBL1 GAS1 TEX13A ZNF174 ADAMTSL2 ATP7A
GRM7 PDE12 NPY TRIM10 HABP2 TRIM52 ADAM2 AFF3 RAB3B C2CD5 PIK3R2 PPP4R3B CNTN6 PROZ CCDC28A LOC112694756 NAP1L2 ZXDA CFAP46 HBZ CRHR2 NR5A1 CHRNB3 TAS2R4 COL6A3
LIN9 OR2J3 AMELY GPR132 G6PC1 ATP8B3 CIITA ADAMTS13 NFATC4 CAVIN3 CCIN MPZL1 LTC4S OR3A1 PBOV1 SLC44A4 ACY1 SLC6A5 MAGEC1 SUSD5 HTR1D TRAPPC6A SERPINE2 CHRM3 SLC34A1
TRIM45 HNRNPA2B1 FLT3LG PPEF2 UBA7 PTGS1 WIPI2 LRRTM4 ANKRD26 HLA-DMB SPICE1 CDK19 CCDC40 GRAPL NEU2 TMEM255A ADD1 IL1RAP LEFTY2 SLC22A2 ADCY10 STAM HOXD3 CCR7 ENO3
SLC30A4 PCDHA10 ACKR5 CSRP3 PF4V1 CYP2F1 CDC16 USP27X HTR2B HOXA6 RFX3 MYD88 LALBA FUBP1 PLPP1 IFI27 KCNK2 SHISAL1 WBP11 MARCHF3 TBK1 ZC3HAV1 GCNT1 SAFB2 QPCTL
TIGD6 RASAL2 COQ7 PLA2G12A PPP1R37 AOX1 PCDHGA8 P2RX6 PCDHB3 SELL C1RL GDF3 TJP3 HECW1 PI15 MYL2 FABP1 PCDHGA9 PHYH TEX12 SERPINI1 HESX1 KCNQ4 ARHGAP24 HTN1
SLC2A2 ERG TMEM248 PTTG1 CREBL2 DPH2 PPP1R3C NMRK1 AHR MUL1 SENP7 NEK9 RASAL1 CEP41 F13B ARG2 TREML2 FAM149A ELF3 TPST1 NASP TRPC4 PCDHGA11 FGF16 PRDM12
IFI44L RNPS1 COL4A3 GBX1 SGCE LGALS4 GPR171 LSR RELB MYOT CTBP2 KCNA3 DEPDC1 DNMT3A IRS1 CASP2 STK17A SLC25A13 NEUROG2 SEC61B KCND1 H2AP PHAF1 NSUN3 AAMDC
ANKMY2 NEUROG3 FOXB1 ZBTB22 DIAPH3 MB GBX2 NMU VASH2 IL36A SLC14A2 OXT OR51E2 PCDHA9 KLHL1 MAT2B SLC1A7 CEBPZ GIPR AGTR1 OR10H3 GCGR CST8 MRPS14 APBA1
PIM2 GNAZ KCNJ13 ENPP1 GLIPR1 HES2 PYGB ETAA1 CASS4 UTF1 MAGEB3 ERP44 SMC5 NOD1 TPMT EMC10 OR1G1 IL1A FAM117A GALNT11 IFT70A NCR1 DPEP1 RBMS3 CYP3A7-CYP3A51P
SLC2A11 SCTR TRPM8 SEMA3E LGR4 VSX1 CEP104 PI4K2A IQSEC3 MAD2L1BP THOC6 AQP2 HMMR SLC13A2 NUDT11 PCDHB8 PEG3 KDM5D SIGLEC9 PDE7B SLCO1B3 CASP8 SLC7A4 ROBO1 DTWD1
TSPYL4 INPP5D GSC2 KCNJ1 SLIT2 MCTP2 NOX5 RAD51B ZNF385D MLPH ZFR2 ANKRD6 TP73 KIFC1 ANKRA2 HSD3B2 RCAN3 GP6 HTN3 KCNE4 ALDOB PAPOLB KLHL27 NPHS1 CD2
KLK10 PRPF4 HCN4 ARMC9 ORAI2 LOXL1 CMTM6 PLEKHA4 PSMC2 SLC5A2 MGST2 CTSO HTR5A SLC16A4 COPB2 ZNF221 RRAGB PCDHA4 UTY ALDH8A1 MX2 MTSS1 GABRQ FRMPD1 RXFP3
ZWILCH FMO1 GDF9 ITGA7 PTGDR2 ITGA9 SLC9A5 TLE6 AGFG2 ITGB1BP2 FGF5 REEP2 MEX3C SLC22A13 CHRM2 ZNF493 USH2A CRYBG1 BACE2 SHBG ATOSB TTLL1 SCG2 PACC1 PAX3
IKZF4 CLDN14 GPR68 CABP5 EVX1 BTN3A1 B3GALT1 ZNF862 PHC1 CYP39A1 KCNH6 RIC3 HHLA1 ADAMTS9 KLHL20 ACP3 AGXT TPO CORO2B BTN1A1 APOLD1 MATN1 SERPINA7 MYL1 CREB3L4
PTK6 TACC3 ADAM18 ZNF771 SLC6A11 IFNA8 ALOX12 SLC16A8 TRIM26 PDZK1 TNNI1 GDAP1 LAPTM4A STEAP1 LOC128966586 SMARCA1 LOC124903372 ONECUT2 SUGP1 MED23 CCDC33 SOD1 MLANA WDR46 H4C7
SUSD4 AP3B1 ZNF682 DGKQ OGFRL1 GTPBP10 CASD1 ADCYAP1R1 XPNPEP2 PER3 CD28 RTP4 RAD51C KLF1 CD96 KRT15 TAS2R16 NGF BLZF1 EOGT CSN1S1 LZTS1 AP3M2 RASA4B MAOB
CYP3A5 TRIM24 CD200R1 IL17F PGM5 ZNF154 ADM2 UAP1 IGLL1 HCRT SGPP2 CCDC25 HABP4 UFL1 PGM3 TRIOBP EFR3B UPK3B KLHL7 WNT3 RPS6KA6 SMPX HSFX2 AMMECR1 CASQ2
CBR4 OR1D4 RYR2 FAM76A IL3 HOXA11 ZNF214 GRIN2A LGALS3BP SPATA31A3 NLGN4Y ANK1 AANAT PHKG1 OR2F1 ECM1 HLA-DRB3 PRKD1 IL33 TLX3 MTR VCPIP1 AUH HLA-DOA SHC3
IFNA5 DPYSL4 IQGAP2 UBTD1 PTGFR CLCN1 HOXD12 EWSR1 TGM1 ZNF440 TAS2R7 SRY CBL AHSP NCAM2 SGCD CMA1 FOXE3 RAB8A SPATA31C1 DOCK10 IL25 CTAG2 TDRKH DRC8
THRB PDE8B SOX1 HLA-DQB2 GRM5 BICC1 APCS PLEKHA8 MSR1 ADH5 CCDC70 ADRA1A PTH2R SLBP ANP32D ELF5 AURKC DLGAP2 KRTAP5-3 CCPG1 CD52 GRHL2 ADAMTS20 TTC12 TCP10L
IL2RA SHOX2 SLC12A1 WDR7 GNRH1 GRTP1 ABI3BP OR7A10 C2CD3 BCKDHB NPVF STON1 WDR19 DMTF1 USP18 SFRP1 BPY2B ALAD RBFOX2 TCEAL2 COL5A2 RSPH6A MMP17 VLDLR FAM53C
SNAP25 NCK2 PRMT8 CA5A RAG2 ANKRD7 KCNV2 XCR1 CLDN8 CCDC82 KCNMA1 TPM3 PRM2 RSAD2 DNAI7 ABCG4 ARGLU1 ABCD2 CA10 PDE6G NAXE CTAGE1 ADCY6 CPNE2 NOX3

Decreased expression (334):
POLR2I, SPAG4, SLC5A6, IARS2, HERPUD1, ARID5B, TRIB3, TIMM9, TLCD3A, RGS2, ANKRD10, ZNF146, TBCB, CAPNS1, SLC35F2, OXA1L, BLCAP, TMEM147, DBNDD2, RBM42, COX6B1, TCTN1, LIN37, SDHAF1, CASP7,
PSENEN, CRK, BUB1B, AURKB, PSMB10, COL4A1, ERBB2, TSKU, CEBPG, HSPA8, PDCD5, ANKRD27, TRIM28, EVL, PPP6R1, TXNDC9, E2F6, UBA2, ACTN4, ECH1, PROSER1, BTBD2, SMPD4, MGA, MRPL33,
GRINA, USF2, CTNNAL1, SNX11, SESN1, RASSF2, COL4A2, ATAD2B, ZNF580, SYNGR2, TSPAN3, EXT1, FAR2, FCHO1, ITGB2, TBC1D10C, NFKBIE, ACLY, PREB, PELO, SATB1, RPS5, PSMA3, LRP10, FCER1G,
CHIC2, MCOLN1, ACAP2, RPS8, FCHSD2, ZFP30, LSM2, MNX1, TNFAIP1, HOXB7, CARM1, INSIG2, FBRS, ERO1A, SETD5, TMEM214, TENT4A, SEMA4C, LRFN3, GPAA1, FSTL3, PSMD8, EMC2, MMS19, GHR,
SARS2, MZT2A, CSNK2B, RPL18A, ZNF318, CALML5, LSM14A, NRDC, IFNGR1, TMEM185B, IPO4, CCND3, ANKLE2, GPHN, FLNA, CNOT3, PPM1G, DNAJC15, MTCL1, TAF5L, IER5, TASOR2, HOXA5, EIF2B4, PTDSS1,
UBE3C, MAPK12, ACOD1, TMEM131, HYOU1, ZFAND1, SIPA1L3, KDM5C, FASTKD3, POLE, IRF8, RBM15, MKRN2, PTPRF, RPP38, PIK3C2B, F8A2, PPP2R5E, ZDHHC24, HILPDA, IFI30, HADHA, GDI1, GGNBP2, SGPP1,
TBC1D10B, PKN1, GRAMD2B, UBE2M, FOXO4, TBC1D17, CD300A, SF3A2, RAB9A, PSEN1, MAPK9, SMYD2, CNRIP1, THAP7, NRN1, ART3, ADNP, UGT8, SELENOW, PCGF1, IGBP1, NR1H2, SPINT1, PAQR6, STBD1,
CERS6, RHOB, STX12, NKRF, DDTL, KCTD13, OSBPL11, NPIPA6, FBXW7, PUDP, LMAN2L, MSRB1, CAPN15, NAA10, C1QB, KDELR1, MSL1, CLTB, RHOT1, CAMTA2, MAP7D1, FBXL6, HPCAL1, GOLGA8F, NFIL3,
KCMF1, ZNF692, ZNF148, CABIN1, XAB2, BTBD3, ZC3H12A, PRKD3, COL18A1, SLC12A7, MARCHF7, ERVMER34-1, AFTPH, SNRNP27, CALCOCO2, HSPB1, AGL, LAMP3, SSBP3, RPLP2, NDUFA10, RNF31, UNC50, ITCH, MICU2,
RPL10A, NFE2L1, CLPP, ZNF276, TRAF5, SLC4A1AP, GIPC2, BCL2A1, GPBP1L1, MZT2B, RMND1, HSPA1B, HSPH1, MRPS27, ADA, FCER2, ALKBH1, HOXA4, PDF, NOP16, WASF3, EFNA1, SEC14L5, DMAC2, TMEM208,
CDT1, UBE2L6, CLPTM1, LOC124905743, PITPNB, DVL3, HCK, CNIH1, SCYL3, DDX54, MAZ, STARD13, FBXO46, CTCF, GCN1, HSF1, SPATA20, HSD3B1, FAM193B, MS4A4A, NTAQ1, FAF1, ZNF410, TNFAIP3, KIF1A,
IRF2BP1, TSPAN14, AKTIP, KATNBL1, STRN4, BLMH, MOAP1, LAGE3, CHI3L2, MRPS31, STIL, RPS6KA4, STX18, R3HCC1, GRN, KLHL21, CPSF1, ZNF536, IGFBP2, SP3, QPCT, PACS2, SYMPK, NPTN, HEY1,
PLEKHF2, KCNK1, GSE1, NEDD4, MAP2K2, S100A7, SDAD1, FADD, MED15, COCH, IMP4, TICAM1, ATG13, DEXI, TNFRSF1A, UBE2K, NFKB1, BOP1, ADM, PPDPF, FBL, IL13RA2, WSB2, KRT81, SEMA3G,
SMG9, GOLGA8A, RNF13, OSER1, COXFA4L2, NDUFA3, HNRNPUL1, ZNHIT3, AATF

Gene list: CRCGN008_HEPG2_24H:I13
1-benzyl 2-butyl phthalate 21.13 um perturbation at 24 h in HEPG2 (Carcinogenome)
